Organism: Homo sapiens
Source: Enrichr library LINCS L1000 Chem Pert
Set type: genes differentially expressed after treatment with a drug or compound
Resource: https://clue.io/

Up-regulated or higher (54):
ALB ANPEP ARMCX2 ASPH BNIP3 BRD4 CAV1 CD40 CPE CRYAB CXCL14 DDHD2 DEGS1 DHDDS DMTF1 ENO2 FGG FUCA1 G0S2 GOLGA8A GOLGA8H H2AC6 H2BC12 H2BC12L H3C10
H4C8 HILPDA ICAM3 IGHM IKBKB ISG15 KRT19 LYRM1 MGLL MMD MT1E MT1X MXRA5 NKTR PECAM1 PON2 PROM1 PRSS2 RBKS RGS5 RUNX3 SEL1L3 SLC16A3 SLC25A4 SPINT2
STK39 TGFA TMEM45A TSPAN13

Down-regulated or lower (80):
- IGFBP2 (insulin like growth factor binding protein 2)
- SNAP25 (synaptosome associated protein 25)
- CEACAM5 (CEA cell adhesion molecule 5)
- C2CD5 (C2 calcium dependent domain containing 5)
- SULF1 (sulfatase 1)
- PAN2 (poly(A) specific ribonuclease subunit PAN2)
- ECM1 (extracellular matrix protein 1)
- JADE2 (jade family PHD finger 2)
- KLF2 (KLF transcription factor 2)
- TFF3 (trefoil factor 3)
- HOXB7 (homeobox B7)
- PCLAF (PCNA clamp associated factor)
- PTPRK (protein tyrosine phosphatase receptor type K)
- FGFBP1 (fibroblast growth factor binding protein 1)
- CCN2 (cellular communication network factor 2)
- MCM3 (minichromosome maintenance complex component 3)
- AQP3 (aquaporin 3 (Gill blood group))
- NR2F2 (nuclear receptor subfamily 2 group F member 2)
- SLC38A2 (solute carrier family 38 member 2)
- RAI14 (retinoic acid induced 14)
- EIF5A (eukaryotic translation initiation factor 5A)
- ADH5 (alcohol dehydrogenase 5 (class III), chi polypeptide)
- PDGFRA (platelet derived growth factor receptor alpha)
- MTSS1 (MTSS I-BAR domain containing 1)
- SERPINE1 (serpin family E member 1)
- SPP1 (secreted phosphoprotein 1)
- SYT1 (synaptotagmin 1)
- GRIA2 (glutamate ionotropic receptor AMPA type subunit 2)
- TBC1D8 (TBC1 domain family member 8)
- MAP7 (microtubule associated protein 7)
- HSD17B6 (hydroxysteroid 17-beta dehydrogenase 6)
- RFTN1 (raftlin, lipid raft linker 1)
- TMSB15A (thymosin beta 15A)
- TMPO (thymopoietin)
- CCNB2 (cyclin B2)
- MSLN (mesothelin)
- STAR (steroidogenic acute regulatory protein)
- CLIC5 (CLIC family member 5)
- G3BP1 (G3BP stress granule assembly factor 1)
- BGN (biglycan)
- TCF21 (transcription factor 21)
- DCN (decorin)
- H4C3 (H4 clustered histone 3)
- GPM6A (glycoprotein M6A)
- KIF20A (kinesin family member 20A)
- AMIGO2 (adhesion molecule with Ig like domain 2)
- FBLN5 (fibulin 5)
- HNRNPA0 (heterogeneous nuclear ribonucleoprotein A0)
- MEIS2 (Meis homeobox 2)
- PSD3 (pleckstrin and Sec7 domain containing 3)
- DDIT4 (DNA damage inducible transcript 4)
- INHBA (inhibin subunit beta A)
- LGR5 (leucine rich repeat containing G protein-coupled receptor 5)
- HMOX1 (heme oxygenase 1)
- LOC100505650
- DLK1 (delta like non-canonical Notch ligand 1)
- PRIM1 (DNA primase subunit 1)
- TOP2A (DNA topoisomerase II alpha)
- TLE4 (TLE family member 4, transcriptional corepressor)
- SFRP4 (secreted frizzled related protein 4)
- H2AZ2 (H2A.Z variant histone 2)
- CCNA2 (cyclin A2)
- PTGDS (prostaglandin D2 synthase)
- PDE4D (phosphodiesterase 4D)
- HOXC6 (homeobox C6)
- VSIG4 (V-set and immunoglobulin domain containing 4)
- TTK (TTK protein kinase)
- CEMIP (cell migration inducing hyaluronidase 1)
- LRIG1 (leucine rich repeats and immunoglobulin like domains 1)
- CIT (citron rho-interacting serine/threonine kinase)
- SMC4 (structural maintenance of chromosomes 4)
- BCHE (butyrylcholinesterase)
- TMPRSS4 (transmembrane serine protease 4)
- CDH11 (cadherin 11)
- NUPR1 (nuclear protein 1, transcriptional regulator)
- STMN1 (stathmin 1)
- FGFR3 (fibroblast growth factor receptor 3)
- MED13L (mediator complex subunit 13L)
- CALB1 (calbindin 1)
- PBK (PDZ binding kinase)

Gene list: LJP006 HS578T 24H-PHA-793887-0.37
